MGS854 Murine age30months gastroc calorie restricted v cont GSE11291
Mus musculus, Enrichr library SysMyo Muscle Gene Sets

Study: GSE11291
Set type: genes differentially expressed in disease samples or models against controls
Resource: http://sys-myo.rhcloud.com/

Down-regulated or lower (265):
1110002E22Rik, Abcc1, Abcc9, Acadm, Actr3, Acvr1, Adam10, Adam17, Add3, Afdn, AI464131, AI597479, App, Arb2a, Arf4, Arhgap12, Arhgap20, Arhgap21, Arhgap35, Arid1a, Arih1, Arpc1a, As3mt, Atf1, Atf2,
Atg5, Atrnl1, Aurka, Azin1, Bag3, Bhlhe40, Bin1, C2cd2, Camsap1, Cap2, Casp8, Cast, Ccdc117, Ccng1, Cd9, Cdc37l1, Cdc42ep3, Cep120, Chd2, Cipc, Cited2, Clic5, Clk4, Cmya5, Commd10,
Cops8, Coq10b, Cpeb1, Cpeb2, Cpeb4, Cst3, Dars1, Dcaf5, Dcun1d3, Ddx42, Dguok, Dlg1, Dnajb11, Dnajc3, Dr1, Ebag9, Ecsit, Egln1, Eif3a, Eif5b, Erp44, Fbxw7, Fermt2, Fgl2, Fth1,
Fut8, G3bp1, Galnt1, Gbe1, Glud1, Golph3, Gorab, Got1, Gpbp1, Gpcpd1, Gpr155, Hapstr1, Hdac9, Heca, Hk2, Hmg20a, Hsp90b1, Hsph1, Ilkap, Ints3, Ints6, Ints8, Ipo5, Itgb1, Jak1,
Jam3, Katna1, Kcng4, Kdm7a, Kif21a, Klhl21, Klhl29, Klhl8, Krcc1, Ky, Lbx1, Leo1, Lgr4, Lmod3, Lrpprc, Lta4h, Macf1, Map2k6, Map4k5, Map7d1, Ebf3, Mapre3, Mapt, Mdm2, Mgst3, Mical3,
Minpp1, Msantd2, Msantd3, Mtus1, Myh11, Myo18a, Mypn, Nampt, Napepld, Ncoa1, Ndrg3, Npepps, Nqo2, Ogdh, Ogt, P2ry2, P4ha1, Palld, Pard3, Parp8, Pbxip1, Pdcd7, Pecam1, Pfn1, Pja2,
Pkn2, Pla2g7, Popdc3, Ppp2cb, Prdx3, Prkaa1, Prpf18, Prpf8, Psme4, Pstpip2, Ptgr2, Ptp4a2, Pum2, R3hdm2, Rab12, Rab18, Rab28, Rac1, Raf1, Ranbp1, Rarb, Rasa1, Rasd2, Rbfox1, Rbl2,
Rfxap, Rlig1, Rnf19b, Rnf214, Rock2, Rpe, Rraga, Rspo3, Rufy1, Sacs, Sec31a, Sec61a2, Sema3c, Senp2, Septin4, Serinc1, Serpinh1, Slain2, Slc9a2, Slmap, Smad2, Sms, Snap23, Snx24, Spast,
Spop, Srebf1, Srrt, Srsf9, Stk38l, Strn3, Styxl2, Suox, Susd6, Svil, Syncrip, Tab2, Tab3, Tada2a, Taf1b, Tbc1d23, Tbx15, Tceal8, Tek, Tmed7, Tmem126b, Tmem170b, Tmem38b, Tmem47, Tmem87a,
Tnfaip2, Tnfrsf21, Tnpo3, Tnrc6b, Top2b, Tram1, Trim13, Trim54, Tsc2, Ttc7b, Ttll7, Tubgcp5, Twsg1, Txlnb, Ube2d1, Ube2g1, Ubl7, Ubr5, Ufl1, Ulk2, Upf2, Usf3, Usp1, Usp15, Usp21,
Usp24, Usp34, Usp38, Usp47, Usp7, Usp8, Vps50, Wrnip1, Xpr1, Zfhx4, Zfp260, Zfp423, Zfp58, Zmym2
